# CPC013 VCAP 6H-s1216-10.0

Organism: Homo sapiens
Source: Enrichr library LINCS L1000 Chem Pert
Set type: genes differentially expressed after treatment with a drug or compound
Resource: https://clue.io/

Up-regulated or higher (98):
- ID4 (inhibitor of DNA binding 4)
- PPP1R14B (protein phosphatase 1 regulatory inhibitor subunit 14B)
- MTMR7 (myotubularin related protein 7)
- BBIP1 (BBSome interacting protein 1)
- AP1S1 (adaptor related protein complex 1 subunit sigma 1)
- CLOCK (clock circadian regulator)
- CDK10 (cyclin dependent kinase 10)
- KATNA1 (katanin catalytic subunit A1)
- YME1L1 (YME1 like 1 ATPase)
- ZNHIT3 (zinc finger HIT-type containing 3)
- PVR (PVR cell adhesion molecule)
- PTPRC (protein tyrosine phosphatase receptor type C)
- PVALB (parvalbumin)
- IL22RA1 (interleukin 22 receptor subunit alpha 1)
- TAF1D (TATA-box binding protein associated factor, RNA polymerase I subunit D)
- TNFRSF11B (TNF receptor superfamily member 11b)
- IER3IP1 (immediate early response 3 interacting protein 1)
- APIP (APAF1 interacting protein)
- KLHL20 (kelch like family member 20)
- ANGEL2 (angel homolog 2)
- NPR2 (natriuretic peptide receptor 2)
- AFF1 (ALF transcription elongation factor 1)
- OLFML2B (olfactomedin like 2B)
- NEU2 (neuraminidase 2)
- NUBP2 (NUBP iron-sulfur cluster assembly factor 2, cytosolic)
- PLIN3 (perilipin 3)
- NRP1 (neuropilin 1)
- SLCO5A1 (solute carrier organic anion transporter family member 5A1)
- HUS1 (HUS1 checkpoint clamp component)
- CEP104 (centrosomal protein 104)
- NPAS2 (neuronal PAS domain protein 2)
- NBR1 (NBR1 autophagy cargo receptor)
- ZKSCAN4 (zinc finger with KRAB and SCAN domains 4)
- KRT16 (keratin 16)
- KIAA0894
- LOX (lysyl oxidase)
- NCR3 (natural cytotoxicity triggering receptor 3)
- TM9SF1 (transmembrane 9 superfamily member 1)
- ZNHIT6 (zinc finger HIT-type containing 6)
- MAP4K5 (mitogen-activated protein kinase kinase kinase kinase 5)
- CCND2 (cyclin D2)
- HAX1 (HCLS1 associated protein X-1)
- NSUN6 (NOP2/Sun RNA methyltransferase 6)
- C1QA (complement C1q A chain)
- NPY (neuropeptide Y)
- C1QB (complement C1q B chain)
- ITGB6 (integrin subunit beta 6)
- PTMA (prothymosin alpha)
- KNG1 (kininogen 1)
- COPZ1 (coat protein complex I subunit zeta 1)
- TALDO1 (transaldolase 1)
- TM4SF1 (transmembrane 4 L six family member 1)
- ZNF473 (zinc finger protein 473)
- ZNF787 (zinc finger protein 787)
- PIP4K2A (phosphatidylinositol-5-phosphate 4-kinase type 2 alpha)
- OR1D2 (olfactory receptor family 1 subfamily D member 2)
- A4GALT (alpha 1,4-galactosyltransferase (P1PK blood group))
- HNRNPA3 (heterogeneous nuclear ribonucleoprotein A3)
- LILRA6 (leukocyte immunoglobulin like receptor A6)
- NR0B2 (nuclear receptor subfamily 0 group B member 2)
- AHCYL2 (adenosylhomocysteinase like 2)
- ARHGAP19 (Rho GTPase activating protein 19)
- CNOT7 (CCR4-NOT transcription complex subunit 7)
- LPCAT4 (lysophosphatidylcholine acyltransferase 4)
- NFIB (nuclear factor I B)
- P2RY2 (purinergic receptor P2Y2)
- ZNF79 (zinc finger protein 79)
- HBB (hemoglobin subunit beta)
- ZRSR2 (zinc finger CCCH-type, RNA binding motif and serine/arginine rich 2)
- QARS
- GNAT1 (G protein subunit alpha transducin 1)
- CAPN10 (calpain 10)
- PNOC (prepronociceptin)
- PPP2R5D (protein phosphatase 2 regulatory subunit B'delta)
- TAF6 (TATA-box binding protein associated factor 6)
- MSX1 (msh homeobox 1)
- JUN (Jun proto-oncogene, AP-1 transcription factor subunit)
- MEIS3P1 (Meis homeobox 3 pseudogene 1)
- STUM (stum, mechanosensory transduction mediator homolog)
- SULT1E1 (sulfotransferase family 1E member 1)
- SASH3 (SAM and SH3 domain containing 3)
- LOC100508797
- NR0B1 (nuclear receptor subfamily 0 group B member 1)
- TCF12 (transcription factor 12)
- B9D2 (B9 domain containing 2)
- NR2E3 (nuclear receptor subfamily 2 group E member 3)
- TLE6 (TLE family member 6, subcortical maternal complex member)
- SRCAP (Snf2 related CREBBP activator protein)
- EI24 (EI24 autophagy associated transmembrane protein)
- ZNRF4 (zinc and ring finger 4)
- TANC2 (tetratricopeptide repeat, ankyrin repeat and coiled-coil containing 2)
- ADD3 (adducin 3)
- GUF1 (GTP binding elongation factor GUF1)
- NPAS1 (neuronal PAS domain protein 1)
- ARHGAP26 (Rho GTPase activating protein 26)
- API5 (apoptosis inhibitor 5)
- BEX4 (brain expressed X-linked 4)
- EPB41L1 (erythrocyte membrane protein band 4.1 like 1)

Down-regulated or lower (78):
- ABCF1 (ATP binding cassette subfamily F member 1)
- ACHE (acetylcholinesterase (Yt blood group))
- ADAMTS7 (ADAM metallopeptidase with thrombospondin type 1 motif 7)
- AFF3 (ALF transcription elongation factor 3)
- AGK (acylglycerol kinase)
- ANKRD10 (ankyrin repeat domain 10)
- ANXA11 (annexin A11)
- ARID4B (AT-rich interaction domain 4B)
- ARID5B (AT-rich interaction domain 5B)
- ARPC2 (actin related protein 2/3 complex subunit 2)
- ASB4 (ankyrin repeat and SOCS box containing 4)
- ASXL2 (ASXL transcriptional regulator 2)
- ATG9A (autophagy related 9A)
- ATP2A3 (ATPase sarcoplasmic/endoplasmic reticulum Ca2+ transporting 3)
- ATP2C1 (ATPase secretory pathway Ca2+ transporting 1)
- BIN3-IT1 (BIN3 intronic transcript 1)
- BMP7 (bone morphogenetic protein 7)
- C2CD2 (C2 calcium dependent domain containing 2)
- C8A (complement C8 alpha chain)
- CALU (calumenin)
- CASP3 (caspase 3)
- CCHCR1 (coiled-coil alpha-helical rod protein 1)
- CCND3 (cyclin D3)
- CHIC2 (cysteine rich hydrophobic domain 2)
- CLCN7 (Cl-/H+ antiporter 7)
- CNOT4 (CCR4-NOT transcription complex subunit 4)
- COL6A1 (collagen type VI alpha 1 chain)
- COL8A1 (collagen type VIII alpha 1 chain)
- CREB3L1 (cAMP responsive element binding protein 3 like 1)
- CROCC (ciliary rootlet coiled-coil, rootletin)
- DDX5 (DEAD-box helicase 5)
- DFFA (DNA fragmentation factor subunit alpha)
- DHRS2 (dehydrogenase/reductase 2)
- DMP1 (dentin matrix acidic phosphoprotein 1)
- EDNRB (endothelin receptor type B)
- EED (embryonic ectoderm development)
- EML3 (EMAP like 3)
- EVX1 (even-skipped homeobox 1)
- EXOC3 (exocyst complex component 3)
- FAM13A (family with sequence similarity 13 member A)
- FBXO11 (F-box protein 11)
- FTCD (formimidoyltransferase cyclodeaminase)
- G6PC2 (glucose-6-phosphatase catalytic subunit 2)
- GOSR2 (golgi SNAP receptor complex member 2)
- GPR65 (G protein-coupled receptor 65)
- GRB10 (growth factor receptor bound protein 10)
- HDGFL3 (HDGF like 3)
- HECW1 (HECT, C2 and WW domain containing E3 ubiquitin protein ligase 1)
- HLTF (helicase like transcription factor)
- HNRNPH2 (heterogeneous nuclear ribonucleoprotein H2)
- JADE2 (jade family PHD finger 2)
- KAT6A (lysine acetyltransferase 6A)
- KLF9 (KLF transcription factor 9)
- KLHL21 (kelch like family member 21)
- MNAT1 (MNAT1 component of CDK activating kinase)
- MTERF3 (mitochondrial transcription termination factor 3)
- MYL9 (myosin light chain 9)
- NNT (nicotinamide nucleotide transhydrogenase)
- NRG1 (neuregulin 1)
- NUP93 (nucleoporin 93)
- OXA1L (OXA1L mitochondrial inner membrane insertase)
- PAX8 (paired box 8)
- PLCB3 (phospholipase C beta 3)
- PSMD2 (proteasome 26S subunit ubiquitin receptor, non-ATPase 2)
- PTPN6 (protein tyrosine phosphatase non-receptor type 6)
- PTPRK (protein tyrosine phosphatase receptor type K)
- PVRIG (PVR related immunoglobulin domain containing)
- RFX5 (regulatory factor X5)
- SKIC2 (SKI2 subunit of superkiller complex)
- SORBS3 (sorbin and SH3 domain containing 3)
- TASOR2 (transcription activation suppressor family member 2)
- TIMP2 (TIMP metallopeptidase inhibitor 2)
- TMCO1 (transmembrane and coiled-coil domains 1)
- UTP25 (UTP25 small subunit processome component)
- WASHC5 (WASH complex subunit 5)
- ZNF586 (zinc finger protein 586)
- ZNF821 (zinc finger protein 821)
- ZNF862 (zinc finger protein 862)
